Organism: Homo sapiens
Source: Harmonizome dataset LINCS L1000 CMAP Signatures of Differentially Expressed Genes for Small Molecules
Set type: small molecule perturbation
Association: gene-small molecule associations by differential expression of gene following small molecule perturbation
Measurement: gene expression by L1000 assay

Increased expression (34):
- CSRP2 (cysteine and glycine rich protein 2)
- TNS1 (tensin 1)
- RGCC (regulator of cell cycle)
- TSPAN12 (tetraspanin 12)
- ZMIZ1 (zinc finger MIZ-type containing 1)
- 1060P11.3
- SPARCL1 (SPARC like 1)
- POU2AF1 (POU class 2 homeobox associating factor 1)
- PDLIM3 (PDZ and LIM domain 3)
- GUSBP11 (GUSB pseudogene 11)
- DPYSL3 (dihydropyrimidinase like 3)
- LMO3 (LIM domain only 3)
- UBE2J1 (ubiquitin conjugating enzyme E2 J1)
- PALLD (palladin, cytoskeletal associated protein)
- DES (desmin)
- SHB (SH2 domain containing adaptor protein B)
- FGFR3 (fibroblast growth factor receptor 3)
- SLC38A1 (solute carrier family 38 member 1)
- PPP1R3C (protein phosphatase 1 regulatory subunit 3C)
- GREM1 (gremlin 1, DAN family BMP antagonist)
- A2M (alpha-2-macroglobulin)
- PAN2 (poly(A) specific ribonuclease subunit PAN2)
- PHLDA1 (pleckstrin homology like domain family A member 1)
- PLEKHM1 (pleckstrin homology and RUN domain containing M1)
- HSD17B6 (hydroxysteroid 17-beta dehydrogenase 6)
- CXCL9 (C-X-C motif chemokine ligand 9)
- LYZ (lysozyme)
- TPD52 (tumor protein D52)
- NIBAN1 (niban apoptosis regulator 1)
- BID (BH3 interacting domain death agonist)
- SPRED2 (sprouty related EVH1 domain containing 2)
- MTUS1 (microtubule associated scaffold protein 1)
- PEG10 (paternally expressed 10)
- TRIL (TLR4 interactor with leucine rich repeats)

Decreased expression (23):
LAGE3, ANPEP, TNFSF10, LGALS3BP, C6orf62, SEC22B, TGFBR2, STAT3, C1S, CSTA, LPL, SERPINA1, SFRP1, S100A7, PENK, LTF, KRT5, CYP1B1, PI3, KRT17, BIRC2, KCTD12, PTX3

Set: BRD-K72541103_JAK3 Inhibitor I_PC3_6.0_h_10.0_um
